Organism: Homo sapiens
Source: Enrichr library LINCS L1000 Chem Pert
Set type: genes differentially expressed after treatment with a drug or compound
Resource: https://clue.io/

Up-regulated or higher (51):
- MT1E (metallothionein 1E)
- AMFR (autocrine motility factor receptor)
- CTSZ (cathepsin Z)
- HLA-DQA1 (major histocompatibility complex, class II, DQ alpha 1)
- DLK1 (delta like non-canonical Notch ligand 1)
- PTX3 (pentraxin 3)
- GAL (galanin and GMAP prepropeptide)
- PEG3 (paternally expressed 3)
- TCL1A (TCL1 family AKT coactivator A)
- COL10A1 (collagen type X alpha 1 chain)
- KRT17 (keratin 17)
- NPTX2 (neuronal pentraxin 2)
- FST (follistatin)
- EFEMP1 (EGF-like fibulin extracellular matrix protein 1)
- GCH1 (GTP cyclohydrolase 1)
- GABBR2 (gamma-aminobutyric acid type B receptor subunit 2)
- EPCAM (epithelial cell adhesion molecule)
- FKBP11 (FKBP prolyl isomerase 11)
- IL7R (interleukin 7 receptor)
- SOD2 (superoxide dismutase 2)
- FKBP14 (FKBP prolyl isomerase 14)
- DCN (decorin)
- SERPINA3 (serpin family A member 3)
- CXCL2 (C-X-C motif chemokine ligand 2)
- HLA-DQB1 (major histocompatibility complex, class II, DQ beta 1)
- LARS2 (leucyl-tRNA synthetase 2, mitochondrial)
- HACD1 (3-hydroxyacyl-CoA dehydratase 1)
- ELL2 (elongation factor for RNA polymerase II 2)
- CDC20 (cell division cycle 20)
- KIF20A (kinesin family member 20A)
- PMP22 (peripheral myelin protein 22)
- KIF14 (kinesin family member 14)
- KRT5 (keratin 5)
- CDH1 (cadherin 1)
- PLK1 (polo like kinase 1)
- CXCL3 (C-X-C motif chemokine ligand 3)
- TUBB2A (tubulin beta 2A class IIa)
- KRT19 (keratin 19)
- S100A2 (S100 calcium binding protein A2)
- SLC39A6 (solute carrier family 39 member 6)
- PXDN (peroxidasin)
- NNMT (nicotinamide N-methyltransferase)
- AREG (amphiregulin)
- KRT14 (keratin 14)
- DSP (desmoplakin)
- UBE2S (ubiquitin conjugating enzyme E2 S)
- STIMATE (STIM activating enhancer)
- TIPARP (TCDD inducible poly(ADP-ribose) polymerase)
- TENT5A (terminal nucleotidyltransferase 5A)
- MMP7 (matrix metallopeptidase 7)
- AURKA (aurora kinase A)

Down-regulated or lower (42):
- PLCB1 (phospholipase C beta 1)
- DUSP6 (dual specificity phosphatase 6)
- CDK1 (cyclin dependent kinase 1)
- UBE2C (ubiquitin conjugating enzyme E2 C)
- VIM (vimentin)
- EXOSC4 (exosome component 4)
- PSPH (phosphoserine phosphatase)
- SLC5A3 (solute carrier family 5 member 3)
- MAPKAPK3 (MAPK activated protein kinase 3)
- GSDMB (gasdermin B)
- TNFSF10 (TNF superfamily member 10)
- GNG11 (G protein subunit gamma 11)
- NAMPT (nicotinamide phosphoribosyltransferase)
- PLCB4 (phospholipase C beta 4)
- AMACR (alpha-methylacyl-CoA racemase)
- GALC (galactosylceramidase)
- SVIL (supervillin)
- TOP2A (DNA topoisomerase II alpha)
- WEE1 (WEE1 G2 checkpoint kinase)
- SKAP2 (src kinase associated phosphoprotein 2)
- HBB (hemoglobin subunit beta)
- SELENBP1 (selenium binding protein 1)
- ARG1 (arginase 1)
- UCP2 (uncoupling protein 2)
- SLC39A4 (solute carrier family 39 member 4)
- LIG1 (DNA ligase 1)
- WWTR1 (WW domain containing transcription regulator 1)
- APLP2 (amyloid beta precursor like protein 2)
- TRIM2 (tripartite motif containing 2)
- SFRP1 (secreted frizzled related protein 1)
- PCNA (proliferating cell nuclear antigen)
- GSAP (gamma-secretase activating protein)
- C4BPA (complement component 4 binding protein alpha)
- RCBTB2 (RCC1 and BTB domain containing protein 2)
- TPP1 (tripeptidyl peptidase 1)
- NR2F2 (nuclear receptor subfamily 2 group F member 2)
- SPRY2 (sprouty RTK signaling antagonist 2)
- PTN (pleiotrophin)
- ETV1 (ETS variant transcription factor 1)
- HSPA6 (heat shock protein family A (Hsp70) member 6)
- MCM3 (minichromosome maintenance complex component 3)
- PRNP (prion protein (Kanno blood group))

Set: LJP007 PC3 24H-tivantinib-10
